# MGS695 Murine age2mo heart mdx v WT GSE16438

Organism: Mus musculus
Source: Enrichr library SysMyo Muscle Gene Sets
Set type: genes differentially expressed in disease samples or models against controls
Resource: http://sys-myo.rhcloud.com/

Up-regulated or higher (8):
Dixdc1, Pgbd1, Pfkfb1, Slc9a2, Acot1, Ankrd63, Sertm1, Uqcr10

Study: GSE16438
